Genes Down-Regulated In R6/1 Treated With PLX3397 Vs Vehicle Treated WT Mice GSE136158
Homo sapiens, Enrichr library HDSigDB Human 2021

Study: GSE136158
Set type: gene signatures collected for Huntington's disease research
Resource: https://www.hdinhd.org/

Genes (383):
PLCB2, CTSS, ADORA3, CMKLR1, BLNK, ARPC1B, BOK, SIGLEC6, RASAL3, MEDAG, C1QA, FCGR2B, LTC4S, GNGT2, ABHD17A, LYZ, MGP, KCNK6, SP110, FCGR1BP, FXYD7, ALOX5AP, CLEC5A, TGFBR2, FGD2,
LYL1, COX6A1, HLA-DQB1, RN7SK, PARVG, SPEF1, SLC2A5, LIN7B, BRK1, HLA-DRB5, CCL21, PTPRC, FCGR2A, CTSC, CFL1, LSP1, UNC93B1, PLCG2, LAIR2, IL6R, CACNB3, BST2, PPP1R18, SSTR3, TCAP,
IKZF1, ITGB5, NBL1, NCF2, ALOX5, AK5, TLR9, TGFBR1, CD68, TRAF3IP3, IL1R1, GRN, LAT2, PIK3AP1, TENT5C, ARHGAP22, PLEKHG5, HK2, SYK, YPEL1, CEBPA, HLA-DRB3, CYTH4, IL16, IGHM,
EMID1, LY86, LILRB1, ABCC3, SLC25A22, CD300C, CRYM, TYROBP, MAZ, KHDRBS3, CCL23, TGM2, TGFB1, DOK1, CX3CR1, TLE5, IL21R, CD37, GSDMD, CD84, EMX2, UBALD2, MS4A6E, NRN1, LILRB2,
PLD4, ITGA8, MYO5B, SPSB3, WDFY4, PRSS12, TMEM119, RUBCNL, LRRC25, MYO1G, BTK, FKBP1B, CLEC4A, MFNG, HCLS1, ZFP36, PTMS, CASP8, TPST2, PLPPR2, GPR183, STAB1, MRC1, SNCA, WAS,
ADRA1D, PBK, HLA-DQA2, THRA, HLA-DRB1, CCND2, SMOC2, CLEC4C, CPNE4, LIMS2, HPGD, FMNL3, MYOF, ETV4, LDHA, RLBP1, LCP1, ISLR, ARC, SASH3, INPP5D, LILRB5, PTPN6, AGAP3, APOBR,
PTGDS, TMEM86A, IRAG2, CRHBP, CD86, ITGB2, CTSZ, IL7R, P2RY12, TUBA1A, NEURL1, CMTM7, FAM131A, BCL2A1, HAVCR2, ARHGAP45, CTSD, NCF1B, FERMT3, C1QL3, CLEC10A, HLA-DRB4, LAPTM5, THEMIS2, JPT1,
PTAFR, PTPN18, C1QB, HOPX, BRI3, NPTXR, BHLHE22, ELF4, UNC5A, LILRA6, TBXAS1, TLR2, TMSB4X, CD33, FCGR1A, CD53, CORO1A, CAPN3, F11R, ZYX, PTER, STUM, SLAMF8, CST3, CD52,
SELPLG, CCR1, SIGLEC5, SLC15A3, ANXA1, RHOH, SELENOW, DAPP1, TGFB1I1, TMEM256, EPN1, ACOT4, BANK1, FJX1, RPL22, ARL11, LIMD2, MAN2B1, SLCO2B1, VSIR, FCRL2, LCP2, ZMAT5, PSD, FYB1,
HCK, ABI3, NCF4, DNAH9, TNFRSF13B, PLAC9, DYNLL1, LPCAT2, NPTX2, ARHGDIG, MAS1, NFAM1, TIFAB, MLXIPL, APBB1IP, HK3, SLC25A45, NHP2, MPEG1, CPNE6, SUSD3, LAG3, GRAPL, ANXA3, RAB3D,
NCF1C, DYSF, CCDC88B, RPL29, NAIP, PPP1R1A, HHEX, P2RY6, PTGS1, BIN2, CCL15, NCKAP1L, HLA-DOB, ANXA11, GOLM1, AARS2, IQGAP2, ABCA9, CFAP251, TUBA1B, CD14, KLHL6, TLR7, LGALS9, NCF1,
PLEKHO1, EMC10, LYN, SLAMF9, ARHGAP30, CSF1R, OLFM1, LILRA2, BMF, TIPE2, DOCK2, SAMSN1, C3AR1, RBP4, LILRA3, GAL3ST4, ARHGAP9, VIP, SLC37A2, FTL, VAV1, DUSP6, F13A1, CD180, GPD1,
IRF5, TTC9B, SH3BGRL3, CD74, FES, IGFBP2, ARF5, DOCK8, ADGRE1, CSF2RB, PALM3, CTSH, AIF1, RUNDC3A, TXNIP, NUPR1, GPR34, ECSCR, GNA15, OLFML2B, LGALS9C, SLA, DKK3, RAB3IL1, PLA2G15,
CSF3R, WNT4, LILRA1, RNASE4, FCGR2C, CYBA, LGALS1, PRKCG, SPI1, ZNHIT2, CRYBB1, HEXB, C1QC, OLFML3, LAIR1, IRF8, VWA3A, FCER1G, MSN, TMEM273, MYO1F, CPNE9, TREM2, HLA-DQB2, DGKZ,
NLRP3, LILRA4, JUN, MICOS10-NBL1, TMED9, CDC42SE1, STING1, MAFB, PLCH2, SIGLEC14, AKNA, RAC2, ATP6V0C, IL10RA, NEURL3, HLA-DQA1, NSMF, MS4A6A, ADRB2, MAF, GTPBP6, RASAL1, GTF3A, LGALS9B, RRAS2,
ICAM1, SLC11A1, SCD, CMTM6, P2RY13, GRAP, TOP2A, MYD88
